Gene list: BRD-A18725729_2-[(chloroacetyl)(4-chlorophenyl)amino]-N-cyclohexyl-2-(4-methoxyphenyl)acetamide_MCF7_6.0_h_10.0_um
Species: Homo sapiens
Database: Harmonizome dataset LINCS L1000 CMAP Signatures of Differentially Expressed Genes for Small Molecules
Set type: small molecule perturbation
Association: gene-small molecule associations by differential expression of gene following small molecule perturbation
Measurement: gene expression by L1000 assay

Increased expression (44):
1060P11.3, ABCB6, ASNS, ATP6V1D, AUTS2, CD24, CD44, CDH2, CHAC1, CXCL8, CYP1B1, DDIT3, DDIT4, EHD3, ENO2, H2BC8, HLA-DQA1, HMOX1, HSPA1A, HSPA6, HSPA8, IRX5, ITGAM, LIMCH1, LTB,
MMP3, MMP7, MMP9, MNDA, MYC, MYLK, NKX3-1, PENK, PFKFB3, PIEZO1, PSAP, QPCT, SAMD4A, SLC48A1, SPP1, SULF1, TOX3, TRIB3, TRIM2

Decreased expression (33):
F2RL1, SERPINB2, BTG2, GAS1, HOXA5, SCG2, PLAGL1, DLK1, HPGD, ARMCX1, SLPI, SERPINB3, DAPK1, ANGPT1, SCGB2A1, HEY1, PTGER4, MEIS1, LRRC17, TNNC1, PSPH, LGALS3BP, FBXL12, TNNT1, DPYSL3,
POSTN, ID1, HOXB2, TFPI, SRPX, FAM107A, SELENOP, FABP5
